Gene set: Htert-Hma Myometrial Forskolin Interleukin-1Β GSE134896 6
Species: Homo sapiens
Database: Enrichr library RNAseq Automatic GEO Signatures Human
Study: GSE134896
Set type: genes differentially expressed between conditions of a GEO RNA-seq study

Up-regulated or higher (250):
MYLIP, TPM1, KLHL24, DIO2, PPP1R3B, PBXIP1, ATP1B3, MANBAL, TGFBR1, PHGDH, ZNF441, IRF1, NCOA7, ACTG2, FOXC1, PNRC1, C1R, HLA-B, CXCL5, FLNA, ZNF331, KLF9, AASS, NAMPT, CSF3,
BIRC3, MAP7, BHLHE40, KCNH1, PPP1R3C, GBP2, LUM, PRDM1, CTH, BBOF1, DDIT4, OSBP2, ROCK1P1, INHBA, ATOSA, FOSL2, KRT7, ZNF627, GRAMD1B, NFIL3, EPSTI1, KRT17, ATP11A, ACOX3, HTRA1,
TM4SF1, CD24, EPAS1, TFEB, LGALS3, ZNF844, ITPRIP, LIF, LRIG1, CSRNP1, STAT5B, HES4, EGF, MOCOS, RNF150, ITGA1, ARRDC3, ITPR2, HSD17B6, WNT5A, NFKB2, DNAH3, NFE2L2, SLC11A2, CHAC1,
NFKB1, ST3GAL1, GABARAPL1, PRMT9, SESN3, PLAT, IFRD1, ALDH1A1, ASNS, NR4A3, DCN, SYNM, MEIS1, MS4A7, PCDH18, ADPRHL1, FHOD3, TRIM58, CSGALNACT1, DACT1, SGK1, FAM167A, CXCL1, PER1, CSRP1,
KYNU, MAML3, SAT1, SLC39A14, MAFK, KRTAP7-1, TCIM, SLC7A2, MBNL2, FAM222A, COL3A1, RND1, RSRP1, PRKCZ, SLFN5, CXCL2, IL6, ITGAV, SOD2, GBP1, PAPPA, TSC22D1, IGFBP4, EGLN1, SQSTM1,
CSF2, GOT1, CNN1, TRAF5, ITPR1, ASB2, ID3, DISC1, CCL20, TSC22D3, RHOB, NUAK1, SELENOM, ABTB2, PID1, CXCL8, LGMN, STAT5A, PDE3A, PXDN, ELP2, ACTC1, PLN, MEOX1, FAM53C,
RELB, JPH2, ZBTB10, DNAH17, CA8, BEST1, AHR, NFKBIZ, SHC3, LIMCH1, SERPINE2, PDE4D, AVPI1, BDNF, PDZRN3, RBBP8NL, MYOCD, DMBT1, ANKLE2, EFEMP1, C3, IRAG1, TNFAIP6, IGFBP7, GPRC5A,
SMOC1, SDC4, WWC1, FAXDC2, XBP1, SLC7A5, CA3, NTN4, DNAJB9, RP11-465B22.3, PIEZO2, CDC14A, CASP9, HBP1, SLC4A4, DIXDC1, EPPK1, LMOD1, INTU, CCN1, ST6GALNAC5, BMP6, CBX4, IL7, COL7A1,
CD55, DUSP10, SORBS1, PLD1, RCSD1, ITGB8, TSPYL2, SLC25A37, TRIM36, PDE4B, TUFT1, LRRC49, ZRANB1, TGFB2, CHMP1B, IL11, TVP23A, FGF2, JMY, GPAM, ATF3, GK, PALLD, NID2, MCTP2,
CHD2, SYNPO2, SLC3A2, ACTA2, ZC3H12A, C1QTNF1, KRT80, DNER, BCAS4, LBH, RUNX1T1, RFPL4AL1, SLC12A7, CREG1, CXCL3, IRS2, CH507-42P11.8, HERPUD1, TMEM132A, MUC13, PIGV, C1S, GPR183, TNC, TMEM132B

Down-regulated or lower (250):
HNRNPF, SLC29A1, AGPAT5, CBFB, SGMS2, SMURF2, SP140, ARHGAP29, CPED1, ARSJ, ANTXR2, E2F7, PRSS3, ADAM19, PKP2, CACYBP, CORO1C, NME1, G0S2, PODXL, PPP1R14B, MAMDC2, ECI2, DHCR24, SYNCRIP,
MELK, ADAMTS1, PLEK2, KIAA1549L, ITGA2, SKA3, ANGPT1, MACIR, PTPRN2, TRAK1, TBC1D2, MEAK7, MYO19, EMP1, TPM3, HSPD1, CHML, FGF1, ELOVL1, ATP8B1, IGFBP3, APCDD1L, DUSP6, STARD4, STEAP3,
PTMA, ASPH, CEP55, CCDC86, RGS4, TRHDE, S100A16, MPP4, PKIA, HJURP, SZRD1, GEMIN4, TRAM2, SACS, STMN1, SH2B3, CEP170, POLR3G, WNT5B, CENPI, NUDC, CDK17, ARHGAP18, ADTRP, TCF19,
H1-5, NTNG1, LBR, MTHFD1, NUP50, KLF6, HECW2, POLR1E, HHIP, CCDC80, ANAPC13, ARHGDIB, RGMB, DTL, TNS3, INSYN2B, TMSB4X, RAN, TBC1D4, SPRY2, MGAT5, CLEC2B, FEN1, RPSAP52, FDPS,
HAS2, AOX1, SAMD3, CORO2B, AC008522.1, SCRN1, SPTLC2, TTL, GINS3, NAV3, MBOAT2, HSP90AB1, SYNJ2, FRMD3, BRI3, PBX3, JPT2, TSPAN14, CDC20, ADAMTSL1, NSD2, LPXN, KIF23, INPP4B, PEAR1,
PLAU, SMAGP, PA2G4, DKK1, SNCAIP, SLC43A3, ITGA4, FRMD4A, CLMP, TSPAN5, CNIH3, DNMT1, DOCK4, ACP7, HSPA8, SERPINB7, H1-2, ASAP2, MET, DSEL, TUBA1C, SLC20A1, SERPINB2, ITGA6, COL13A1,
DOK5, NRP1, PAICS, ANGPTL4, TGFBR2, PTPRB, H1-4, CTSC, SEMA7A, RAB3B, NF2, LRRC38, FERMT1, UBASH3B, KIFC1, KITLG, SLC4A7, SPATS2L, MRTO4, SERPINE1, PLP2, TFDP1, EVI2A, CCT5, TMEM200A,
KIF11, FOXD1, RIN2, STYK1, HMGA1, MYEOV, GNPNAT1, F2RL2, HMGA2, C3orf52, TUBA1B, ITGBL1, CDK15, PTX3, CLIC1, AL133244.1, UHRF1, IL1A, NLRP3, PRRX1, SLCO1B3, ARHGAP11A, SKA1, CCND1, KCNQ5,
ANKRD1, LPAR1, C2CD2, PLXNA2, FBXO5, ESM1, LOX, ARHGAP22, PXN, BCCIP, AK5, SYNE3, SSR3, TMCC3, SKP2, SPDL1, FGF5, CDK4, CDCA4, KPNA2, FAM180A, MMP14, PDE1C, COL6A3, ELOVL6,
EIF5A, STK39, HNRNPAB, SCD, MAPKAPK3, ITGA3, GBP3, LRRC59, SLC8A1, FRMD6, HNRNPA1, CDV3, OXTR, CCBE1, SIGMAR1, KPNB1, BCL2L1, TUBB, AMOTL1, FARSB, SDC1, DKC1, TMEM154, RASA3, S100A11
